Gene set: CHRFAM7A
Species: Homo sapiens
Database: Harmonizome dataset LINCS L1000 CMAP CRISPR Knockout Consensus Signatures
Link: https://ncbi.nlm.nih.gov/gene/89832
Set type: gene perturbation
Association: gene-gene associations by differential expression of gene A following perturbation of gene B
Measurement: gene expression by L1000 assay

Increased expression (250):
SPRED2, CSTA, BPHL, LTF, ALOX5AP, SNHG32, BCL2A1, CTSH, RGS10, TNFSF10, MOXD1, PHLDA1, PRAME, COG7, DKK1, CXCL5, TUBB2A, MSMB, MAL, COCH, GPRC5A, TACSTD2, GYPC, CCNB1IP1, NEBL,
TBX2, SELL, NVL, UCHL1, RSL1D1, KMO, SERPINB2, HOMER2, S100A8, ANXA1, IFI27, TNFAIP3, ABCG2, S100A9, S100A10, SLC16A4, AQP3, SAT1, FABP7, GPR137B, LAMP3, TARP, QRSL1, MRPS33, DHTKD1,
NIBAN1, CXCL8, WFDC2, DEFB1, BMP7, SCGB1A1, CAPG, TSPYL5, CST1, RNASE6, LAMC2, IFIT1, ACOX2, QPCT, NME4, PRKCQ, IVNS1ABP, GTF2H5, ANXA2P2, CHI3L2, RMND1, CST7, PEBP1, IFI6, CNPY3,
LETMD1, ZMAT3, LGALS3, LYRM4, MLF1, S100A11, AMACR, RGS1, S100B, PRKCA, SIRAL2, UFC1, PTGES, LCN2, ATP6V1D, FAR2, CCL5, PECR, MYO1C, MRPL33, RCAN1, LPXN, MX1, SRPX2, PPP1R11,
CA8, HSPA1A, TCTN1, PSMB8, RAB8B, PSAP, VAPB, LITAF, LY86, WIF1, SERPINA3, NFYA, SP110, CA12, HDDC2, C1orf54, CD3D, LCK, FMO4, RFC2, NMD3, TANK, BBOX1, IGBP1, FXYD2,
TFPI2, ADRA2A, MYO1B, CD1E, DIPK1A, RPP40, GNA13, GPR183, SIRT5, CEMIP, LCP1, KRT13, NMRK1, KRT5, RAMP1, CTSS, ISG20, RPL36, TCN1, MIA, PENK, FGF1, TUBB2B, IGFBP2, IPO13,
CNOT4, STEAP1, SLC1A1, ADAMTS1, S100A7, FBXO28, PTEN, TRAPPC3, DPH5, AOC1, KYNU, CRYAB, LBH, H2BC5, IL1RN, EMP2, CRYBG1, RPL36AL, PTHLH, STYXL1, ARPC3, ZNF394, RNF125, CCL20, SMARCD2,
CHP1, CD3E, SMAGP, RHCG, SCEL, GLDC, HIGD2A, PAPSS2, IL7R, ACOT13, S100A12, ALDH3B1, RIOK3, DAXX, KRT14, CLIC1, H2AC25, USP18, PITPNC1, LTB, CTSD, PSMB9, ZNF277, IL1B, RNASET2,
RRAS2, TAGLN2, GPR65, SLC4A1, NKX2-1, CD2, PRSS8, BAG2, CEP15, DAZAP2, KL, CAMK2N1, RBMS1, TPD52L1, GSTZ1, FXR1, SERPINB6, RGCC, GSTO1, MAGT1, ANKRD13C-DT, BIRC3, TSPAN31, NT5E, DRG1,
SLC15A2, RHOC, PARD3, RBKS, PLAUR, HSPB1, RPL14, SLC5A6, CRELD2, ANXA2, TRAPPC6A, GDI2, KCNJ16, HERC6, MED6, BFAR, IFIH1, SRC, CLN5, LSM3, TREM1, MYO5A, RANBP9, CDH3, ATP6V1F

Decreased expression (248):
WDR7, CPE, DLK1, GAS1, NEAT1, FABP4, CHAC1, GNA11, CLU, PAFAH1B1, CILP, PLA2G2A, RTN2, HHEX, SLC38A1, TFF3, PDGFRL, TENT4A, APOB, ID1, PHACTR2, ASPN, DHRS2, GOLGA8A, ABCB6,
MMP2, CXCL9, TARDBP, CCL8, ZMIZ1, H1-0, GOLM1, ABHD3, MAP7, ELAC2, PDGFRA, RUFY3, GABRE, PDGFD, LRRC15, TCF4, ELN, TMSB15A, TMEM165, SELENOP, SST, NBPF10, SERPING1, LGR4, SSBP2,
CD320, NNMT, PDE2A, CPB1, DPYSL3, ACKR3, CCN2, PCGF3, TIMM22, TUBA4A, COMP, AKR1C1, SLC24A3, TSPAN12, TAGLN, PLCXD1, SLC20A1, TYMP, HSD17B2, HERC2, ETS2, SOX9, LRRC17, PLIN1, NARS1,
NCAM1, KIF1B, BTBD3, ADIPOQ, PRDX2, PLOD2, AURKB, EIF4G1, SLC35D1, HK2, PCSK6, PLXNB1, FOXM1, ST6GAL1, DGKZ, SMAD7, ZZEF1, ANGPTL2, MAN2A1, PLXNC1, AKR1C3, EGLN3, INSR, FBLN1, SIK1,
XYLT1, TSPAN7, AKR1C2, SUPV3L1, SNX7, MAGEA3, ZNF532, HNRNPM, COL3A1, ACTC1, HIC2, WSB1, RTN1, TNNT1, SFRP4, CTIF, NOTCH2, MBOAT2, REC8, IMPA2, FOXN3, COL15A1, ATP2A2, TBC1D9, COL6A2,
CHST1, SPINK1, ASPH, HNRNPA3, RTN3, LOXL1, NECTIN3, VPS4B, H2AX, KLF13, CERK, FRY, PIGN, DOCK9, F2RL1, USP22, COL14A1, SLC75A1, PCK1, COL5A1, COL1A2, NCAPD2, CPS1, TRIO, FST,
TXNL1, TCERG1, TM4SF1, SUB1, COL6A3, MN1, RASIP1, OSBPL10, SCGN, TMEM70, PEG10, DYNC1LI2, ENO3, CD40, AGPAT2, ADARB1, SLCO4A1, ZDHHC13, BGN, CLCN4, TBC1D16, SLIT2, KCNK3, BMP2, VWF,
LAMA5, MGAT4B, HNRNPR, HEPH, OGT, DGAT1, CCNE1, RTL8C, SCARB1, CDH11, MSANTD2, COL16A1, ANPEP, CALCA, C4BPB, MTA1, SLC7A1, SNAI2, ALDH1A1, ACAA2, TOB1, NADK, PDE8A, MTUS1, AKT1,
INSIG1, CXXC1, FGFR2, FBXL7, NR2F1, ZCCHC2, ADCY2, PAPSS1, FGFR3, TMT1A, ABCA2, ABLIM3, KIF18B, KRAS, PLXND1, PDLIM3, SEPTIN10, SGCE, TGFB1, SPON1, GAREM1, DNMT1, PANK3, LMNB2, EFHD2,
LEPROTL1, OLFM4, PAEP, PAX6, ARHGEF40, RBM6, TENM3, TNK2, NMU, PLCB3, PAX5, CBS, THOC6, DHX15, HNRNPD, CDKN1C, SPEN, GRK5, P3H2, PDLIM5, DICER1, NLGN4X, NFATC1
